Organism: Homo sapiens
Source: Enrichr library LINCS L1000 Chem Pert
Set type: genes differentially expressed after treatment with a drug or compound
Resource: https://clue.io/

Up-regulated or higher (37):
- OSR2 (odd-skipped related transciption factor 2)
- MEIS1 (Meis homeobox 1)
- CBLB (Cbl proto-oncogene B)
- EMX2 (empty spiracles homeobox 2)
- FOLR1 (folate receptor alpha)
- ID2 (inhibitor of DNA binding 2)
- PPP1CA (protein phosphatase 1 catalytic subunit alpha)
- FGFR3 (fibroblast growth factor receptor 3)
- DUSP1 (dual specificity phosphatase 1)
- ADD3 (adducin 3)
- MDFIC (MyoD family inhibitor domain containing)
- ELOB (elongin B)
- TLE1 (TLE family member 1, transcriptional corepressor)
- H1-2 (H1.2 linker histone, cluster member)
- NUPR1 (nuclear protein 1, transcriptional regulator)
- CRABP2 (cellular retinoic acid binding protein 2)
- MTSS1 (MTSS I-BAR domain containing 1)
- RGS1 (regulator of G protein signaling 1)
- FGFR2 (fibroblast growth factor receptor 2)
- H2BC5 (H2B clustered histone 5)
- PODXL (podocalyxin like)
- CCNG2 (cyclin G2)
- CD24 (CD24 molecule)
- RBP1 (retinol binding protein 1)
- RHOBTB3 (Rho related BTB domain containing 3)
- SLC4A4 (solute carrier family 4 member 4)
- HSDL2 (hydroxysteroid dehydrogenase like 2)
- GPX4 (glutathione peroxidase 4)
- ASS1 (argininosuccinate synthase 1)
- RGCC (regulator of cell cycle)
- ST6GALNAC2 (ST6 N-acetylgalactosaminide alpha-2,6-sialyltransferase 2)
- HPGD (15-hydroxyprostaglandin dehydrogenase)
- NOL3 (nucleolar protein 3)
- ST3GAL5 (ST3 beta-galactoside alpha-2,3-sialyltransferase 5)
- IMPA2 (inositol monophosphatase 2)
- SLC26A2 (solute carrier family 26 member 2)
- RGS2 (regulator of G protein signaling 2)

Down-regulated or lower (54):
ACTN1, ARHGEF2, BIK, C2CD2, CES1, CSF2RB, CTSC, CXCL11, CXCL14, CXCL8, CYBB, CYP1B1, DUSP4, DUSP5, DUSP6, EFNB2, EGR2, EGR3, EIF4A1, ELK3, ELOVL5, EREG, F2RL1, FASN, FHL2,
FOSL1, G0S2, HMGA2, IER3, KLF10, KRT18, KYNU, LAMC2, NRIP1, NTRK2, PF4, PHLDA1, PHLDA2, PLAU, RBP4, RTN1, SCG5, SERPINA1, SLC20A1, SLC35F2, SOX9, STEAP1, TBC1D9, TFAP2B, TGFBI,
TJP2, TM4SF1, TNFRSF10B, TRIB3

Gene set: LJP006 MCF10A 3H-lapatinib-0.37
